BRD-K77235585
Homo sapiens, Harmonizome dataset LINCS L1000 CMAP Chemical Perturbation Consensus Signatures

Set type: small molecule perturbation
Association: gene-small molecule associations by differential expression of gene following small molecule perturbation
Measurement: gene expression by L1000 assay

Increased expression (50):
NFKB2, AOC4P, TARBP1, CCR2, GPR183, LRRC36, SNX10, TES, ATG16L1, TLR7, NRIP1, CLEC4A, HEXA, CASP10, CDO1, ARPP19, LAMA1, MRPL20, CTNNA2, ZDHHC6, ABCB9, CUL5, FOXE3, RTF2, APOC1,
SMPDL3B, FCF1, DDOST, RLN2, AMZ2, ACP5, FHIT, MCUB, TRAT1, TRPC6, YPEL1, IGSF6, MANEA, BCL2, SCGB1D1, CCL15, DMRT1, SLC30A4, IGF2BP1, ATF7, SMIM2, CLDN3, RTEL1, CNTN6, ITGA4

Decreased expression (61):
PIP4K2B, ITGAE, PAX5, FBXO41, LHFPL6, CLDN15, PITX1, UPF3B, FDPS, CPAP, CHRD, NRXN2, HOOK2, PAX9, SREBF1, NPDC1, PITPNB, DVL2, RUSC1, CACNG2, FAM168B, GTF3C5, TMPRSS11E, PNMA1, CTIF,
ACAT2, CALML3, TYW1, SV2B, PSMD4, KCNC1, P4HA2, CAST, FASTKD5, TRIM16, IRF1, PSME1, TRAK1, BEGAIN, BCL3, CST4, CCL25, LPP, NFIC, FANCC, PCGF2, DUSP7, ASXL1, SYN1, ENAH,
SPTLC2, CLCN6, FRS3, LDLR, LSS, TRAF3, SLC7A9, P2RX5, SFSWAP, CRNN, PHF10
